Gene set: CPC001 HCC515 6H-brefeldin a-10.0
Species: Homo sapiens
Database: Enrichr library LINCS L1000 Chem Pert
Set type: genes differentially expressed after treatment with a drug or compound
Resource: https://clue.io/

Up-regulated or higher (82):
DENND2D, SOD2, CXCL11, EDA2R, DNMT3L, TEFM, RPA1, EIF3M, CEP76, BCKDK, GNB5, COQ8A, RPL18, SSBP2, RADX, HBB, CDC40, SOX11, IMPDH1, AKR1C2, PLXNA1, POLE2, ZNF287, FDFT1, ASRGL1,
AP3D1, ATRAID, YJU2, CFAP298, CFP, WSB2, REEP4, PRKAG2, KLHDC2, DSG2, CCNA2, CFLAR, COPS7A, TIGAR, ARHGAP28, RFX1, BUB1, CHRM3, PNKP, HPRT1, PLP2, CALM1, FAAP100, RFPL2, ANPEP,
SPINK2, AK2, NPEPL1, WNT7A, EDNRB, GDI2, FSCN1, HTRA1, CLN5, RGS5, GADD45A, GREM2, NAXD, RREB1, SPPL2B, CA12, AMACR, COCH, SQLE, PKLR, THAP11, POLD4, EZH1, CDH3, CDKL1,
GLO1, CXCL10, SLC3A2, RPA2, C5, G3BP1, CNTN1

Down-regulated or lower (61):
ABI2 ACOT7 ADAMTS9 ADGRE3 AHCYL2 AKR1A1 AKR1C1 ALOX5AP APOA1 APP ARSD ART3 AURKA B3GALT1 BCAT2 C11orf71 CALHM2 CALM1 CASP6 CCNH CDC14A CDC14B CDC16 CDC27 CEP85
CMPK1 COL11A2 CPNE3 CRB1 CTNNAL1 DDR1 DPF2 ENPP1 EPRS1 GATA3 GJB5 H2BC8 HEMK1 IL16 ITGBL1 ITIH4 JADE2 KAZN KDM3A KXD1 MIF NOLC1 NR3C1 NR3C2 ODR4
OR10J1 P4HA2 PDHX PLSCR1 SATB1 SKIC2 TARBP1 TCEA2 TP53BP1 UBE2L6 YME1L1
